Set: BRD-K69932463_AZD-8055_HME1_24_h_1.11_um
Species: Homo sapiens
Database: Harmonizome dataset LINCS L1000 CMAP Signatures of Differentially Expressed Genes for Small Molecules
Set type: small molecule perturbation
Association: gene-small molecule associations by differential expression of gene following small molecule perturbation
Measurement: gene expression by L1000 assay

Increased expression (116):
- 1060P11.3
- ABCA1 (ATP binding cassette subfamily A member 1)
- ABCC3 (ATP binding cassette subfamily C member 3)
- ACVR1 (activin A receptor type 1)
- ADAM28 (ADAM metallopeptidase domain 28)
- ALDH2 (aldehyde dehydrogenase 2 family member)
- AMFR (autocrine motility factor receptor)
- AMIGO2 (adhesion molecule with Ig like domain 2)
- ANXA10 (annexin A10)
- ANXA4 (annexin A4)
- AOX1 (aldehyde oxidase 1)
- AP3S1 (adaptor related protein complex 3 subunit sigma 1)
- BDKRB2 (bradykinin receptor B2)
- BHLHE41 (basic helix-loop-helix family member e41)
- CAMLG (calcium modulating ligand)
- CAPRIN2 (caprin family member 2)
- CD44 (CD44 molecule (IN blood group))
- CD55 (CD55 molecule (Cromer blood group))
- CFB (complement factor B)
- CFD (complement factor D)
- CHI3L1 (chitinase 3 like 1)
- CHMP1B (charged multivesicular body protein 1B)
- COQ8A (coenzyme Q8A)
- CTSB (cathepsin B)
- CTSS (cathepsin S)
- CXCL5 (C-X-C motif chemokine ligand 5)
- DIAPH2 (diaphanous related formin 2)
- DLK1 (delta like non-canonical Notch ligand 1)
- DNAJB2 (DnaJ heat shock protein family (Hsp40) member B2)
- DST (dystonin)
- DUSP4 (dual specificity phosphatase 4)
- EGFR (epidermal growth factor receptor)
- EIF2S3 (eukaryotic translation initiation factor 2 subunit gamma)
- EIF3G (eukaryotic translation initiation factor 3 subunit G)
- F2RL1 (F2R like trypsin receptor 1)
- FBLN1 (fibulin 1)
- FBN2 (fibrillin 2)
- FTH1 (ferritin heavy chain 1)
- FZD5 (frizzled class receptor 5)
- GJA1 (gap junction protein alpha 1)
- GRN (granulin precursor)
- GSN (gelsolin)
- GULP1 (GULP PTB domain containing engulfment adaptor 1)
- HDAC9 (histone deacetylase 9)
- HEXB (hexosaminidase subunit beta)
- HLA-E (major histocompatibility complex, class I, E)
- HMGA2 (high mobility group AT-hook 2)
- IDS (iduronate 2-sulfatase)
- IFI6 (interferon alpha inducible protein 6)
- IFITM1 (interferon induced transmembrane protein 1)
- IGBP1 (immunoglobulin binding protein 1)
- IGF2BP2 (insulin like growth factor 2 mRNA binding protein 2)
- IL13RA2 (interleukin 13 receptor subunit alpha 2)
- IL1B (interleukin 1 beta)
- IRS1 (insulin receptor substrate 1)
- ISG20 (interferon stimulated exonuclease gene 20)
- ITPR3 (inositol 1,4,5-trisphosphate receptor type 3)
- JAG1 (jagged canonical Notch ligand 1)
- KCNMA1 (potassium calcium-activated channel subfamily M alpha 1)
- KDM5B (lysine demethylase 5B)
- KYNU (kynureninase)
- LAMA3 (laminin subunit alpha 3)
- LAMB3 (laminin subunit beta 3)
- LAMC2 (laminin subunit gamma 2)
- LBP (lipopolysaccharide binding protein)
- LCN2 (lipocalin 2)
- LEPR (leptin receptor)
- LGALS3 (galectin 3)
- LIMS1 (LIM zinc finger domain containing 1)
- LTA4H (leukotriene A4 hydrolase)
- MAFF (MAF bZIP transcription factor F)
- MAN1A1 (mannosidase alpha class 1A member 1)
- MAP1B (microtubule associated protein 1B)
- MME (membrane metalloendopeptidase)
- MMP1 (matrix metallopeptidase 1)
- MMP10 (matrix metallopeptidase 10)
- MXI1 (MAX interactor 1, dimerization protein)
- MYC (MYC proto-oncogene, bHLH transcription factor)
- NCF2 (neutrophil cytosolic factor 2)
- NPC1 (NPC intracellular cholesterol transporter 1)
- OLFM4 (olfactomedin 4)
- OPTN (optineurin)
- ORM1 (orosomucoid 1)
- PLBD1 (phospholipase B domain containing 1)
- PLEKHA5 (pleckstrin homology domain containing A5)
- PROM1 (prominin 1)
- RIOK3 (RIO kinase 3)
- RNASET2 (ribonuclease T2)
- RND3 (Rho family GTPase 3)
- SAT1 (spermidine/spermine N1-acetyltransferase 1)
- SCAMP1 (secretory carrier membrane protein 1)
- SEMA3C (semaphorin 3C)
- SEMA4C (semaphorin 4C)
- SERPINA1 (serpin family A member 1)
- SERPINA3 (serpin family A member 3)
- SERPINA5 (serpin family A member 5)
- SOD2 (superoxide dismutase 2)
- SPINK1 (serine peptidase inhibitor Kazal type 1)
- SPON2 (spondin 2)
- SPRY2 (sprouty RTK signaling antagonist 2)
- SQSTM1 (sequestosome 1)
- SRPX (sushi repeat containing protein X-linked)
- SSBP2 (single stranded DNA binding protein 2)
- SST (somatostatin)
- STC1 (stanniocalcin 1)
- STK38L (serine/threonine kinase 38 like)
- TBX3 (T-box transcription factor 3)
- TGM2 (transglutaminase 2)
- TLR4 (toll like receptor 4)
- TPP1 (tripeptidyl peptidase 1)
- TRAF3IP2 (TRAF3 interacting protein 2)
- TRAF5 (TNF receptor associated factor 5)
- TRIB1 (tribbles pseudokinase 1)
- VNN1 (vanin 1)
- ZC3H12A (zinc finger CCCH-type containing 12A)
- ZNF91 (zinc finger protein 91)

Decreased expression (116):
- ACAT2 (acetyl-CoA acetyltransferase 2)
- ACSL1 (acyl-CoA synthetase long chain family member 1)
- ADI1 (acireductone dioxygenase 1)
- ANP32E (acidic nuclear phosphoprotein 32 family member E)
- APOBEC3B (apolipoprotein B mRNA editing enzyme catalytic subunit 3B)
- AQP3 (aquaporin 3 (Gill blood group))
- ASF1B (anti-silencing function 1B histone chaperone)
- ATAD2 (ATPase family AAA domain containing 2)
- BARD1 (BRCA1 associated RING domain 1)
- BIRC5 (baculoviral IAP repeat containing 5)
- BUB1 (BUB1 mitotic checkpoint serine/threonine kinase)
- CA2 (carbonic anhydrase 2)
- CALR (calreticulin)
- CCL19 (C-C motif chemokine ligand 19)
- CCNA2 (cyclin A2)
- CCNB2 (cyclin B2)
- CCNE2 (cyclin E2)
- CCNF (cyclin F)
- CD69 (CD69 molecule)
- CDC20 (cell division cycle 20)
- CDC25A (cell division cycle 25A)
- CDC7 (cell division cycle 7)
- CDCA3 (cell division cycle associated 3)
- CDCA8 (cell division cycle associated 8)
- CDH11 (cadherin 11)
- CDK1 (cyclin dependent kinase 1)
- CDKN2C (cyclin dependent kinase inhibitor 2C)
- CDKN3 (cyclin dependent kinase inhibitor 3)
- CENPA (centromere protein A)
- CENPE (centromere protein E)
- CENPU (centromere protein U)
- CEP55 (centrosomal protein 55)
- CNN3 (calponin 3)
- CXCL9 (C-X-C motif chemokine ligand 9)
- DDIT4 (DNA damage inducible transcript 4)
- DEPDC1 (DEP domain containing 1)
- DHCR24 (24-dehydrocholesterol reductase)
- DLD (dihydrolipoamide dehydrogenase)
- DLGAP5 (DLG associated protein 5)
- DNAJC9 (DnaJ heat shock protein family (Hsp40) member C9)
- DTL (denticleless E3 ubiquitin protein ligase adapter)
- EBP (EBP cholestenol delta-isomerase)
- EIF4E (eukaryotic translation initiation factor 4E)
- EMP2 (epithelial membrane protein 2)
- EZH2 (enhancer of zeste 2 polycomb repressive complex 2 subunit)
- FDFT1 (farnesyl-diphosphate farnesyltransferase 1)
- FEN1 (flap structure-specific endonuclease 1)
- FOLR1 (folate receptor alpha)
- FOXM1 (forkhead box M1)
- GCLM (glutamate-cysteine ligase modifier subunit)
- GINS1 (GINS complex subunit 1)
- GINS2 (GINS complex subunit 2)
- GRIA2 (glutamate ionotropic receptor AMPA type subunit 2)
- GTSE1 (G2 and S-phase expressed 1)
- H2AX (H2A.X variant histone)
- HMGB2 (high mobility group box 2)
- HMGCS1 (3-hydroxy-3-methylglutaryl-CoA synthase 1)
- HMMR (hyaluronan mediated motility receptor)
- HOXC6 (homeobox C6)
- HSPB1 (heat shock protein family B (small) member 1)
- IDI1 (isopentenyl-diphosphate delta isomerase 1)
- INSIG1 (insulin induced gene 1)
- KIF14 (kinesin family member 14)
- KIF18B (kinesin family member 18B)
- KIF20A (kinesin family member 20A)
- KIF23 (kinesin family member 23)
- KRT10 (keratin 10)
- KRT15 (keratin 15)
- LMNB1 (lamin B1)
- MAD2L1 (mitotic arrest deficient 2 like 1)
- MALL (mal, T cell differentiation protein like)
- MCM10 (minichromosome maintenance 10 replication initiation factor)
- MELK (maternal embryonic leucine zipper kinase)
- MKI67 (marker of proliferation Ki-67)
- MLEC (malectin)
- MSMO1 (methylsterol monooxygenase 1)
- MYCBP (MYC binding protein)
- NCAPG (non-SMC condensin I complex subunit G)
- NCAPG2 (non-SMC condensin II complex subunit G2)
- NEIL3 (nei like DNA glycosylase 3)
- NEK2 (NIMA related kinase 2)
- NET1 (neuroepithelial cell transforming 1)
- NR2F2 (nuclear receptor subfamily 2 group F member 2)
- NUSAP1 (nucleolar and spindle associated protein 1)
- PARP2 (poly(ADP-ribose) polymerase 2)
- PBK (PDZ binding kinase)
- PCLAF (PCNA clamp associated factor)
- PCNA (proliferating cell nuclear antigen)
- PHGDH (phosphoglycerate dehydrogenase)
- PLK1 (polo like kinase 1)
- POLE2 (DNA polymerase epsilon 2, accessory subunit)
- PPP3CA (protein phosphatase 3 catalytic subunit alpha)
- PRC1 (protein regulator of cytokinesis 1)
- PRKACB (protein kinase cAMP-activated catalytic subunit beta)
- PTTG1 (PTTG1 regulator of sister chromatid separation, securin)
- RAD51C (RAD51 paralog C)
- RGS1 (regulator of G protein signaling 1)
- RPA3 (replication protein A3)
- RRM2 (ribonucleotide reductase regulatory subunit M2)
- SHCBP1 (SHC binding and spindle associated 1)
- SMC2 (structural maintenance of chromosomes 2)
- SNX11 (sorting nexin 11)
- SPC25 (SPC25 component of NDC80 kinetochore complex)
- STMN1 (stathmin 1)
- SUB1 (SUB1 regulator of transcription)
- SUV39H1 (SUV39H1 histone lysine methyltransferase)
- TECR (trans-2,3-enoyl-CoA reductase)
- TIMELESS (timeless circadian regulator)
- TK1 (thymidine kinase 1)
- TMPO (thymopoietin)
- TOP2A (DNA topoisomerase II alpha)
- TPX2 (TPX2 microtubule nucleation factor)
- UBE2C (ubiquitin conjugating enzyme E2 C)
- UBE2S (ubiquitin conjugating enzyme E2 S)
- YKT6 (YKT6 vesicular SNARE protein)
- ZWINT (ZW10 interacting kinetochore protein)
